Organism: Homo sapiens
Source: Enrichr library LINCS L1000 Chem Pert
Set type: genes differentially expressed after treatment with a drug or compound
Resource: https://clue.io/

Up-regulated or higher (61):
ABHD6, ADA, ADRA1A, AHNAK, APEH, ARHGEF10, ART3, ATP6V1E1, AZGP1P1, BAZ2A, BBS9, BEX4, BNC2, C1orf56, CD86, CDK1, CEP104, CLEC10A, CNPPD1, CRHR2, CYP1A2, DECR2, DIPK2B, DUSP10, DUSP26,
DVL2, EIF4E, EPS15, EPS8L1, FBLN2, FOXM1, GAA, GAS2, GNL3L, GSDME, HOXA11, HOXD3, IGHM, IGLV6-57, IL16, INPP5B, ITFG2, KCTD14, KIF15, KIF17, NUBP2, PAPPA2, PARM1, POU3F2, PPP6R1,
PRMT2, TAF7L, TFCP2, TSR3, ULK2, VCL, WASHC3, XYLB, ZSWIM1, ZWILCH, ZWINT

Down-regulated or lower (163):
ARHGAP11A, CISD1, OXA1L, GAR1, AGPAT1, PSME3IP1, APOOL, CDC14B, PGAP4, HFE, EBF2, EPAS1, ANXA2P2, AMIGO2, FAM131B, FERMT2, ARHGEF18, CAPRIN2, TMEM109, DNAJC3, ACSBG1, CREBZF, ELAVL4, RXYLT1, HLA-DRA,
LIN7A, SGF29, CREBBP, GYS1, ENPP1, FLT1, BACE2, CGGBP1, ADM, ATP6V0C, RETREG2, ZDHHC6, FRZB, RBM15B, OGFOD3, CSN1S1, BCL10, CYB5B, LSM14A, PYGL, FAM53B, CREB1, CLCN7, RRP12, GNAS,
EPOR, LSR, PGGT1B, DLEC1, CREB3L1, ADAM5, ASCC3, CDC42BPA, GATA4, ATG9A, ANK2, BCKDHB, ALDH7A1, MAPKAPK5, NALF2, ETF1, HLTF, RASGRF1, FNDC3A, PIN1, OPLAH, TPD52L2, PPP2R5D, EZH1, CACNB2,
ACOX1, AAK1, CAMLG, HMGCS1, HMBS, GFI1B, GYPA, DBP, MELK, RAB4A, NUP188, E2F2, C6orf47, CCDC15, COPS7B, USP1, ATP6V1C1, ARID1A, LAMA2, CORO1A, EHMT1, PIGB, CASKIN2, FEZ2, PSME2,
ACAT2, EBP, CCDC25, CYP4A11, FFAR2, ATPAF2, PSD4, COPS8, DCP1A, DCPS, BCKDK, CCHCR1, FAM50B, EIF1AX, IMPDH1, ANXA2P1, CD164, CCNL1, ALOX5AP, ABCG1, HMGCR, CHEK1, BRD3OS, NRCAM, C6orf62,
DRAP1, ITCH, ARFGEF1, CCDC40, EIF5A2, CACNB1, PGRMC1, PRKAR1B, MTCL1, COQ8A, CHRNG, IL27RA, EWSR1, ASIC2, ZNF813, IFI44L, FMO2, ADCY9, GABRG2, OGG1, FBXO9, DUSP4, COASY, SGCB, KHDC4,
HIVEP2, ABR, CRYGA, INPP1, DPT, CD24, BMP7, GABRQ, CCDC33, GNG13, TGFBR2, GRN, ATP2B1

Gene set: CPC008 A375 24H-2-chloro-7-methoxyphenothiazine-10.0
